Organism: Homo sapiens
Source: PTMsigDB
Category: sites that change under a treatment, curated by PhosphoSitePlus

Proteins with sites that go up (27):
- ACIN1 (apoptotic chromatin condensation inducer 1): S710 up; PMID 20363803, 20686112
- ADD1 (adducin 1): S436 up; PMID 20363803, 20686112
- ATP2B1 (ATPase plasma membrane Ca2+ transporting 1): S1220 up; PMID 20363803, 20686112
- C2CD5 (C2 calcium dependent domain containing 5): S659 up; S662 up; PMID 20363803, 20686112
- CARHSP1 (calcium regulated heat stable protein 1): S41 up; S30 up; S32 up; PMID 20363803, 20686112
- CLN6 (CLN6 transmembrane ER protein): S31 up; PMID 20363803, 20686112
- DHCR7 (7-dehydrocholesterol reductase): S14 up; PMID 20363803, 20686112
- DIDO1 (death inducer-obliterator 1): S1456 up; PMID 20363803, 20686112
- EPS15L1 (epidermal growth factor receptor pathway substrate 15 like 1): S255 up; PMID 20363803, 20686112
- EVL (Enah/Vasp-like): S331 up; PMID 20363803, 20686112
- F11R (F11 receptor): S284 up; PMID 20363803, 20686112
- GIT1 (GIT ArfGAP 1): S592 up; PMID 20363803, 20686112
- MAP3K3 (mitogen-activated protein kinase kinase kinase 3): S340 up; PMID 20363803, 20686112
- MAPK1 (mitogen-activated protein kinase 1): T185 up; Y187 up; PMID 20363803, 20686112
- MAPK3 (mitogen-activated protein kinase 3): T202 up; Y204 up; PMID 20363803, 20686112
- MATR3 (matrin 3): S188 up; PMID 20363803, 20686112
- NDRG2 (NDRG family member 2): S332 up; T330 up; PMID 20363803, 20686112
- NUP98 (nucleoporin 98 and 96 precursor): S623 up; PMID 20363803, 20686112
- PEA15 (proliferation and apoptosis adaptor protein 15): S116 up; PMID 20363803, 20686112
- PRKD1 (protein kinase D1): S205 up; PMID 20363803, 20686112
- SERBP1 (SERPINE1 mRNA binding protein 1): S328 up; S330 up; PMID 20363803, 20686112
- THRAP3 (thyroid hormone receptor associated protein 3): S575 up; PMID 20363803, 20686112
- TSLIG2 (tRNA splicing ligase complex subunit 2): S189 up; S193 up
- WASHC2A (WASH complex subunit 2A): S288 up
- WASHC2C (WASH complex subunit 2C): S288 up
- ZC3HC1 (zinc finger C3HC-type containing 1): S354 up; S407 up; PMID 20363803, 20686112
- ZRANB2 (zinc finger RANBP2-type containing 2): S153 up; PMID 20363803, 20686112

Signature: SII ANGIOTENSIN 2
